Set: alpha-estradiol-6169
Species: Homo sapiens
Database: Harmonizome dataset CMAP Signatures of Differentially Expressed Genes for Small Molecules
Set type: small molecule perturbation
Association: gene-small molecule associations by differential expression of gene following small molecule perturbation
Measurement: gene expression by microarray

Increased expression (100):
- ABLIM1 (actin binding LIM protein 1)
- ACACB (acetyl-CoA carboxylase beta)
- ACO2 (aconitase 2)
- ACTA1 (actin alpha 1, skeletal muscle)
- ADAM22 (ADAM metallopeptidase domain 22)
- ADH7 (alcohol dehydrogenase 7 (class IV), mu or sigma polypeptide)
- AHSP (alpha hemoglobin stabilizing protein)
- AK5 (adenylate kinase 5)
- ANXA2P3 (annexin A2 pseudogene 3)
- ASIC4 (acid sensing ion channel subunit family member 4)
- BORCS6 (BLOC-1 related complex subunit 6)
- BTNL3 (butyrophilin like 3)
- BTRC (beta-transducin repeat containing E3 ubiquitin protein ligase)
- CADPS2 (calcium dependent secretion activator 2)
- CAMP (cathelicidin antimicrobial peptide)
- CASP10 (caspase 10)
- CBFA2T2 (CBFA2/RUNX1 partner transcriptional co-repressor 2)
- CCDC85B (coiled-coil domain containing 85B)
- CDC42BPA (CDC42 binding protein kinase alpha)
- CFAP70 (cilia and flagella associated protein 70)
- CHST15 (carbohydrate sulfotransferase 15)
- CILP (cartilage intermediate layer protein)
- CLTA (clathrin light chain A)
- CPLX2 (complexin 2)
- CRP (C-reactive protein)
- CUL7 (cullin 7)
- CYP26B1 (cytochrome P450 family 26 subfamily B member 1)
- DDX3Y (DEAD-box helicase 3 Y-linked)
- DDX51 (DEAD-box helicase 51)
- DSCAM (DS cell adhesion molecule)
- DVL2 (dishevelled segment polarity protein 2)
- ENTREP2 (endosomal transmembrane epsin interactor 2)
- EPS8L3 (EPS8 signaling adaptor L3)
- ESR1 (estrogen receptor 1)
- ETV7 (ETS variant transcription factor 7)
- FBXL18 (F-box and leucine rich repeat protein 18)
- FBXO31 (F-box protein 31)
- FGFR2 (fibroblast growth factor receptor 2)
- GAP43 (growth associated protein 43)
- GLYAT (glycine-N-acyltransferase)
- GPC1 (glypican 1)
- GPM6B (glycoprotein M6B)
- GPR153 (G protein-coupled receptor 153)
- GTPBP1 (GTP binding protein 1)
- H4C5 (H4 clustered histone 5)
- HFE (homeostatic iron regulator)
- HHLA1 (HHLA1 neighbor of OC90)
- HNF1B (HNF1 homeobox B)
- HOMER2 (homer scaffold protein 2)
- HSD17B2 (hydroxysteroid 17-beta dehydrogenase 2)
- HTR2B (5-hydroxytryptamine receptor 2B)
- IGFBP5 (insulin like growth factor binding protein 5)
- IQSEC1 (IQ motif and Sec7 domain ArfGEF 1)
- ITGB1BP2 (integrin subunit beta 1 binding protein 2)
- ITM2A (integral membrane protein 2A)
- KCNB1 (potassium voltage-gated channel subfamily B member 1)
- KIF25 (kinesin family member 25)
- LYVE1 (lymphatic vessel endothelial hyaluronan receptor 1)
- MC5R (melanocortin 5 receptor)
- MICAL2 (microtubule associated monooxygenase, calponin and LIM domain containing 2)
- MLXIP (MLX interacting protein)
- MRC2 (mannose receptor C-type 2)
- MTMR8 (myotubularin related protein 8)
- MYBPC3 (myosin binding protein C3)
- MYL3 (myosin light chain 3)
- NIPAL2 (NIPA like domain containing 2)
- NPTX1 (neuronal pentraxin 1)
- NTS (neurotensin)
- OLFM1 (olfactomedin 1)
- OSBPL7 (oxysterol binding protein like 7)
- PAFAH2 (platelet activating factor acetylhydrolase 2)
- PALS1 (protein associated with LIN7 1, MAGUK p55 family member)
- PCDH17 (protocadherin 17)
- PCDHGB5 (protocadherin gamma subfamily B, 5)
- PCDHGC3 (protocadherin gamma subfamily C, 3)
- PDE4D (phosphodiesterase 4D)
- PIGR (polymeric immunoglobulin receptor)
- PLXNA2 (plexin A2)
- PRB4 (proline rich protein BstNI subfamily 4)
- PRKY (protein kinase Y-linked (pseudogene))
- PTCRA (pre T cell antigen receptor alpha)
- RAB3D (RAB3D, member RAS oncogene family)
- RASAL2 (RAS protein activator like 2)
- RPL10L (ribosomal protein L10 like)
- SHANK2 (SH3 and multiple ankyrin repeat domains 2)
- SLC16A4 (solute carrier family 16 member 4)
- SLC28A1 (solute carrier family 28 member 1)
- SPAG4 (sperm associated antigen 4)
- SPSB3 (splA/ryanodine receptor domain and SOCS box containing 3)
- SSX1 (SSX family member 1)
- SVEP1 (sushi, von Willebrand factor type A, EGF and pentraxin domain containing 1)
- TBCD (tubulin folding cofactor D)
- TNFRSF25 (TNF receptor superfamily member 25)
- TRPA1 (transient receptor potential cation channel subfamily A member 1)
- UBQLN4 (ubiquilin 4)
- USP46 (ubiquitin specific peptidase 46)
- VPS13B (vacuolar protein sorting 13 homolog B)
- WNT16 (Wnt family member 16)
- ZBED2 (zinc finger BED-type containing 2)
- ZNF93 (zinc finger protein 93)

Decreased expression (98):
- ALPK1 (alpha kinase 1)
- ANKRD13C-DT (ANKRD13C divergent transcript)
- ANO10 (anoctamin 10)
- ARB2A (ARB2 cotranscriptional regulator A)
- ARMC6 (armadillo repeat containing 6)
- B3GNT1
- BAHD1 (bromo adjacent homology domain containing 1)
- BSCL2 (BSCL2 lipid droplet biogenesis associated, seipin)
- BTBD18 (BTB domain containing 18)
- C22orf46P (chromosome 22 open reading frame 46, pseudogene)
- C8orf44 (chromosome 8 putative open reading frame 44)
- CARM1 (coactivator associated arginine methyltransferase 1)
- CCL4 (C-C motif chemokine ligand 4)
- CGRRF1 (cell growth regulator with ring finger domain 1)
- CHRNA10 (cholinergic receptor nicotinic alpha 10 subunit)
- CRYL1 (crystallin lambda 1)
- CTSV (cathepsin V)
- DOK3 (docking protein 3)
- EEF2KMT (eukaryotic elongation factor 2 lysine methyltransferase)
- EFHC1 (EF-hand domain containing 1)
- EXD3 (exonuclease 3'-5' domain containing 3)
- EXOC2 (exocyst complex component 2)
- FLVCR2 (FLVCR choline and putative heme transporter 2)
- FOSL1 (FOS like 1, AP-1 transcription factor subunit)
- FOXRED2 (FAD dependent oxidoreductase domain containing 2)
- GABRB2 (gamma-aminobutyric acid type A receptor subunit beta2)
- GLCE (glucuronic acid epimerase)
- GPATCH2 (G-patch domain containing 2)
- GPATCH2L (G-patch domain containing 2 like)
- GPR35 (G protein-coupled receptor 35)
- H2AC14 (H2A clustered histone 14)
- HLA-DMB (major histocompatibility complex, class II, DM beta)
- HLA-DPB1 (major histocompatibility complex, class II, DP beta 1)
- HOXA1 (homeobox A1)
- IDI2-AS1 (IDI2 antisense RNA 1)
- IFIT2 (interferon induced protein with tetratricopeptide repeats 2)
- IGLL3P (immunoglobulin lambda like polypeptide 3, pseudogene)
- ITGB7 (integrin subunit beta 7)
- ITPKC (inositol-trisphosphate 3-kinase C)
- KIAA0319L (KIAA0319 like)
- KIAA0753 (KIAA0753)
- KLRG1 (killer cell lectin like receptor G1)
- KMT5A (lysine methyltransferase 5A)
- LHFPL6 (LHFPL tetraspan subfamily member 6)
- LTC4S (leukotriene C4 synthase)
- MICOS10P1 (MICOS10 pseudogene 1)
- MINAR1 (membrane integral NOTCH2 associated receptor 1)
- MON1B (MON1 vesicular trafficking associated B)
- MTA2 (metastasis associated 1 family member 2)
- MUL1 (mitochondrial E3 ubiquitin protein ligase 1)
- MYO15A (myosin XVA)
- NECTIN2 (nectin cell adhesion molecule 2)
- NHEJ1 (non-homologous end joining factor 1)
- NPIPB3 (nuclear pore complex interacting protein family member B3)
- NPM3 (nucleophosmin/nucleoplasmin 3)
- NT5M (5',3'-nucleotidase, mitochondrial)
- PDGFD (platelet derived growth factor D)
- PDPR (pyruvate dehydrogenase phosphatase regulatory subunit)
- PHC1 (polyhomeotic homolog 1)
- PLCB3 (phospholipase C beta 3)
- POM121 (POM121 transmembrane nucleoporin)
- PPM1H (protein phosphatase, Mg2+/Mn2+ dependent 1H)
- PPP1R3C (protein phosphatase 1 regulatory subunit 3C)
- PPT2 (palmitoyl-protein thioesterase 2)
- PTPRS (protein tyrosine phosphatase receptor type S)
- PYCR3 (pyrroline-5-carboxylate reductase 3)
- PYGB (glycogen phosphorylase B)
- R3HCC1L (R3H domain and coiled-coil containing 1 like)
- RNASEL (ribonuclease L)
- RPAP1 (RNA polymerase II associated protein 1)
- S1PR4 (sphingosine-1-phosphate receptor 4)
- SCUBE3 (signal peptide, CUB domain and EGF like domain containing 3)
- SEMA4D (semaphorin 4D)
- SLC39A7 (solute carrier family 39 member 7)
- SMYD5 (SMYD family member 5)
- SPRYD7 (SPRY domain containing 7)
- TAF15 (TATA-box binding protein associated factor 15)
- TCTN1 (tectonic family member 1)
- TGM5 (transglutaminase 5)
- TIMP2 (TIMP metallopeptidase inhibitor 2)
- TPBG (trophoblast glycoprotein)
- TPST1 (tyrosylprotein sulfotransferase 1)
- TRIM5 (tripartite motif containing 5)
- TRPS1 (transcriptional repressor GATA binding 1)
- TUBA3C (tubulin alpha 3c)
- UGGT2 (UDP-glucose glycoprotein glucosyltransferase 2)
- UNC119 (unc-119 lipid binding chaperone)
- USB1 (U6 snRNA biogenesis phosphodiesterase 1)
- USP5 (ubiquitin specific peptidase 5)
- VPS54 (VPS54 subunit of GARP complex)
- WDR33 (WD repeat domain 33)
- WDR91 (WD repeat domain 91)
- ZBED1 (zinc finger BED-type containing 1)
- ZC4H2 (zinc finger C4H2-type containing)
- ZNF134 (zinc finger protein 134)
- ZNF322P1 (zinc finger protein 322 pseudogene 1)
- ZNF506 (zinc finger protein 506)
- ZNF668 (zinc finger protein 668)
